Profiling Kshv-Infected Periodontal Ligament GSE92341 1
Homo sapiens, Enrichr library RNAseq Automatic GEO Signatures Human

Study: GSE92341
Set type: genes differentially expressed between conditions of a GEO RNA-seq study

Up-regulated or higher (250):
ABCA13, ABHD12, ABHD4, ABI3BP, ADA, ADAMTS6, ADPGK, AIM2, AK5, AKR1B1, AKR1C1, ANKRA2, APCDD1L, APOL2, ASS1, ATF3, ATP13A1, ATP13A3, ATP2A3, ATP2B4, ATP6V0E1, ATP6V1E1, AVPI1, B4GALT6, BBC3,
BBS5, BCAP31, BDNF, BTG2, CA12, CALCOCO1, CAV1, CCND1, CD24, CD59, CDC42EP2, CDK17, CDKN1A, CHMP1B, CHMP5, CHST7, CITED2, CLCN7, CNPY2, COG5, CPT1A, CREBRF, CREG1, CRTAP, CSGALNACT1,
CTSB, CTSD, CTSL, CXCL16, CYFIP2, CYLD, CYSTM1, DDX24, DNAJB4, DNAJB9, DTNA, DUSP10, DUSP6, EGFR, ELFN1, ELP2, ENPP2, EPGN, ERLEC1, ERO1B, ESF1, ETV5, EVI2A, FAP, FBXO32,
FDXR, FKBP10, FN1, FNDC1, FOLR3, FST, FTH1, FTH1P7, FTL, GABARAPL1, GADD45A, GDNF, GID4, GNG11, GRAMD1B, H2BC12, H2BC21, H2BC4, HBP1, HIPK2, HK2, HMGA2, HSPB8, IBSP, ICAM1,
IFI16, IFNGR1, IL12A, IL15RA, IL24, IRS2, ISCU, ITPRIP, JMY, KDSR, KLHL24, KRT14, KRTAP1-5, KYNU, LATS2, LIF, LOX, MAFF, MAFG, MAFK, MAMDC2, MAP1LC3B, MAX, MDM2, MEDAG,
METRNL, MGST1, MIMS2, MMP1, MMP14, MMP3, MT-ND1, MTRNR2L10, MTRNR2L12, MTRNR2L4, MTRNR2L6, MTRNR2L8, MXI1, MYO6, MYOF, NADSYN1, NAV3, NBPF19, NCEH1, NEU1, NFKBIZ, NKX3-1, NOTCH3, NR1D1, NR4A3,
NRP1, NRP2, NT5E, NUB1, OAF, PAG1, PALM2AKAP2, PDCD4, PDE4D, PEG3, PGRMC1, PHF1, PHLDA1, PLA2G4A, PLEKHB2, PMP22, PNRC1, PODXL, PSG1, PSG5, PTGS2, PTP4A1, RCN3, RGMB, RNASEK,
RND3, RP11-443P15.2, RP11-611O2.3, RP11-824M15.3, RRAD, RRAGC, RRM2B, SAMD4B, SASH1, SAT1, SEC11C, SEC22B, SELENOM, SERINC3, SERPINB2, SERPINE2, SERTAD2, SHC3, SLC22A4, SLC43A2, SLC48A1, SLC6A8, SLC9A7, SLFN5, SMURF2,
SOD2, SORT1, SPRY2, SPSB1, SQOR, SQSTM1, SRGAP1, SRGN, SRPX2, STARD13, STAT1, STC1, STC2, STEAP1, STEAP2, STK17A, STON2, STRIP2, SUSD6, SYNGR2, TCF21, TGFBI, TGIF1, TIGAR, TM4SF1,
TMEM147, TMEM33, TMEM47, TMEM50A, TMEM63B, TNFAIP3, TNFRSF10B, TOB1, TPP1, TREML3P, TSPYL2, TTC3P1, UBC, UFM1, VEGFC, VGLL4, WDR48, WIPI1, WTAP, XG, YPEL5, ZBTB38, ZBTB43, ZMYND8, ZNF37A

Down-regulated or lower (250):
CARHSP1 KPNA2 MICAL2 EXO1 ITGA8 KCTD3 GGH DHCR24 ZWILCH RUNX2 TTK CENPW BUB1B CNN2 SPDL1 RBBP7 MCM4 CENPI CDKN3 NLGN1 NSD2 UBE2C CDC25C CDC20 ASPM
TPX2 STIL ACTA2 LMNB1 KIF18A CENPU SPC25 APOBEC3B OXTR CDK1 TTYH3 DENND1B NUF2 DEPDC1B MCM3 KIF18B NCAPG SPC24 CCNF SCARA3 RCAN3 BEX1 MTCL2 TICRR CDK2
UBE2T DTL PLK4 SCD CENPN HMGCS1 CEP55 COL11A1 KIF20B RNASEH2A DEPDC1 NEK2 CENPK GPSM2 SKA1 RRM2 TRIP13 NRGN EPHB2 ARHGAP11A ERCC6L FEN1 MCM2 CEP128 TRIM59
KIF20A PRC1 NCAPH TIPE1 TMEM97 GFRA1 CCNA2 IDI1 AURKB PTTG1 ATAD2 SGO1 CAP2 SKA2 GLCE NREP RASA1 HMGB2 KNSTRN MKI67 SYTL2 GINS4 BLM CCNI ARHGAP31
BIRC5 PIMREG STMN1 LDB2 TK1 ENPP1 MCM6 KIF22 MICAL1 CDCA7 FARP1 DDIAS PKMYT1 CKAP2 NDC80 MELK CKAP2L MARCKS DLGAP5 RTKN2 KIF11 TIMELESS CIP2A POLA1 SKP2
JRK RACGAP1 NUSAP1 PSRC1 TOX COL16A1 HMGB1P5 DNAJC22 FBXO5 PHF19 PRR11 DIAPH3 MCM7 CDCA3 SMCO4 SERTAD4 CNTRL CDC45 BUB1 IQGAP3 HAPLN1 FANCD2 KNL1 MCM5 DNMT1
LDLR TROAP CDCA8 DHFR TARS3 INCENP EEIG2 CENPE FOXM1 LMNB2 TMPO KIF2C NIBAN1 OLFML3 GTSE1 SACK1D CXCL12 SPAG5 MCM8 CDCA2 PLK1 GINS2 CHD3 SEPHS1 ENAH
GAS2L3 CDCA7L CENPF SAPCD2 STIM2 ESCO2 NUCKS1 PMEPA1 WDR62 LBR NEURL1B H2AZ1 MEST SMC1A TCF19 TYMS KIF23 EZH2 RFC4 PHGDH DBF4 SHCBP1 CDCA5 FKBP5 MCM10
PCLAF HJURP MAD2L1 ANLN H2AX MYBL2 NCAPD2 CDKN2C KIFC1 TACC3 AURKA SREBF1 FDPS TGFB1I1 HMGB1 CCNB2 SLFN11 SKA3 MVK ZWINT RFC3 KIF4A KIF14 LIG1 SQLE
ANP32E TOP2A AMIGO2 CCNB1 PBK RAD51AP1 KIF15 SV2A EML4 LAMP5 CBX5 CENPO DEK NCAPG2 SMC4 TBC1D1 ASF1B RAD21 POLQ B3GALT2 ACAT2 HMMR SGO2 AGPAT4 COQ2
